Organism: Homo sapiens
Source: Enrichr library LINCS L1000 Chem Pert
Set type: genes differentially expressed after treatment with a drug or compound
Resource: https://clue.io/

Up-regulated or higher (99):
AARS1, ABAT, ABCC4, ADAMTS5, ALDH6A1, ARHGEF2, ASAH1, ASNS, ASS1, ATF4, ATMIN, BGN, BLVRB, BNIP3L, BST2, BTG1, CARS1, CBLB, CBS, CCNG2, CHAC1, CRISPLD2, CTH, CTSH, DDIT3,
DDIT4, EGR3, EIF4EBP1, FYN, FZD7, GAA, GABRP, GARS1, GAS1, GAS6, GATA3, GOLGA8A, GPRC5B, GRB10, HERPUD1, HMG20B, HSPG2, IGF1, IGKC, IGKV4-1, IRS2, KIAA0753, LBH, LOC100506168, MAGED2,
MBNL2, MTHFD2, N4BP2L2, NFATC3, NMRK1, NPIPB3, NQO1, OAT, OGT, OXTR, PCK2, PDGFA, PDLIM1, PELI1, PGLS, PHGDH, PKD1P1, PRDX2, PSAT1, PYCR1, RAP2A, RPL31, RPS4Y1, RSRP1, RUNX1,
SARS1, SH3YL1, SHMT2, SLC1A4, SLC25A6, SLC2A3, SLC7A1, SLC7A11, SNHG32, SOX17, STC2, SULT1A1, TAGLN, TFF3, TNFAIP2, TPBG, TPP1, TUBB2B, UGCG, VCAM1, WARS1, XAF1, XPOT, YARS1

Down-regulated or lower (65):
GNG11 NELL2 NGRN PHLDA2 RRM2 GLIPR1 FEN1 SESN1 ETV1 PRKCA TSPAN4 CCNE2 EPB41L4B HOPX ZEB1 HLA-DQA1 CXCR4 CXADR POLR2L SPP1 S100A9 KCNN4 MALL STX1A SLC16A3
MAPKAPK3 RRM1 MET REEP1 MMP12 MCM10 PLAU IL13RA2 ACAT2 RETREG1 SDC1 DEGS1 ID1 RFC2 CCNA2 S100A8 SOX9 ARHGAP29 CDCP1 CDC25A CLU GTPBP8 SSBP2 NRP1 H2AZ2
CEACAM6 SRGN RRS1 CD24 TUBA4A MYBL1 FHL1 HOXA10 PRC1 AK1 GPRC5A GNAS MAP7 NT5E RAD23B

Set: LJP005 MDAMB231 24H-vemurafenib-10
